Organism: Homo sapiens
Source: Harmonizome dataset LINCS L1000 CMAP Signatures of Differentially Expressed Genes for Small Molecules
Set type: small molecule perturbation
Association: gene-small molecule associations by differential expression of gene following small molecule perturbation
Measurement: gene expression by L1000 assay

Increased expression (106):
1060P11.3, ACOT7, ADO, AGTPBP1, AKAP8L, ALDH2, ALDOC, ASPN, ATF3, CALD1, CALM1, CCDC92, CD74, CDC37L1, CDKN1A, CEMIP2, CHGB, CITED2, CKB, CPB1, CTH, CTR9, CXADR, CYB5R1, DAPK1,
DNAJC6, ELN, FABP5, FBXO21, FGFR3, FN1, FOXN3, GADD45B, GAS6, GATA6, GLRX, GSTA4, H1-2, H2AC6, H2BC12, H2BC12L, H2BC21, H2BC4, H2BC5, H2BC6, H2BC7, H2BC9, HECA, HERC5, HLA-A,
HLA-B, HLA-C, HLA-G, HSD17B12, IL13RA2, INSIG1, ITGA6, KCNK3, KDM3A, KLF11, LGMN, LPIN1, MAF, MAN2A1, MAOB, MAP1LC3B, MFAP5, MTSS1, NDN, PAPSS1, PCSK6, PEG3, PELI1, PGBD5, PIP5K1B,
PRKCZ, PRUNE2, PSAT1, PTP4A1, RCOR1, RETSAT, RGS2, RMND5A, RPS6KA2, SAT1, SDC2, SEPTIN10, SERPINB7, SERPINI1, SIK1, SLC16A1, SPINK2, STOM, STXBP1, TAGLN, TIMP3, TKTL1, TRIM36, TSPAN12, TSPAN7,
TXNIP, UNC13B, VAMP3, VNN1, WDR47, ZDHHC11

Decreased expression (75):
SLC2A10, CD58, MECOM, ADAM12, YWHAE, SCGB2A2, KEAP1, INTS3, ATF1, PIGB, KIF14, TNFAIP6, TPBG, SEC22B, PRR7, MINDY1, PARP2, KRT15, TBX2, XBP1, POLE2, JADE2, PLCB1, GYG2, SUV39H1,
MLPH, KRT7, B3GNT1, SFRP1, DIO2, TFPI2, CA12, HES1, TFPI, MMP7, FMOD, TCERG1, HOXB7, ZNF91, SNRPE, RAB25, ZHX2, IGF1R, MPPED2, NUP62, TLE2, ADORA2B, ELF3, MTA1, NME4,
NRIP1, EGFL6, LMNB1, EYA2, INPP4B, TFF1, KCNJ15, PITX1, CFD, SLC11A2, GABPB1, MME, CRYBG1, ECT2, AURKA, NMI, TACSTD2, LOX, SPDEF, LXN, IGF2BP3, FHL2, ARHGDIA, DPYD, RFX5

Gene set: BRD-K50387473_-666_MCF7_6.0_h_10.0_um
